Set: Fostamatinib (disodium hexahydrate)_Hs 766T
Species: Homo sapiens
Database: Harmonizome dataset Tahoe Therapeutics Tahoe 100M Perturbation Atlas
Description: Fostamatinib (disodium hexahydrate) perturbation in Hs 766T cell line (Tahoe Therapeutics)
Set type: drug perturbation
Association: gene-drug perturbation associations by differential expression of gene following drug perturbation
Measurement: gene expression by RNA-seq

Increased expression (100):
PTMA, B2M, TIMP3, STC1, RPS8, RPS6, ENO1, GAPDH, HSP90B1, MT2A, CLU, MEF2A, PGK1, RPS12, GOLGA4, RPS3, RPLP2, S100A10, NPM1, RPL11, HSP90AB1, ITGA6, RPS19, NDRG1, HSP90AA1,
NAP1L1, KTN1, KRT17, RPL12, RPS13, MARCKS, P4HA1, ESYT2, IFITM3, ATP1B1, RPS21, TMSB10, ANLN, KMT2E, RPL5, RPS25, POTEF, PSMA7, NUCKS1, TOP2A, RPLP1, TPT1, EIF1, BNIP3L, RPL37A,
RPL19, LMNA, PDK3, DSTN, UBA6, RPL23, YWHAB, ZNF292, S100A2, CAV1, RPL37, RPS14, RPL31, RPS27A, SET, RACK1, CANX, MXI1, S100A9, NPEPPS, PRRC2C, RPL8, RPL7A, MINDY2, ITGA2,
RPS2, FTL, TPM3, RPS27, RAI1, ARID4B, RPS29, FNIP1, HDGF, RAI14, PTP4A2, NAMPT, RPL7, TMF1, RPL26, ARL6IP1, RPS23, DLG1, RPL21, RICTOR, PNISR, LUC7L3, HNRNPU, FAM13A, SF3B2

Decreased expression (100):
- CD55 (CD55 molecule (Cromer blood group))
- IL1RAPL1 (interleukin 1 receptor accessory protein like 1)
- PALM2AKAP2 (PALM2 and AKAP2 fusion)
- PDLIM5 (PDZ and LIM domain 5)
- OSMR (oncostatin M receptor)
- FOXO1 (forkhead box O1)
- LOC112694756 (uncharaterized LOC112694756)
- HSPG2 (heparan sulfate proteoglycan 2)
- RIGI (RNA sensor RIG-I)
- LMO7 (LIM domain 7)
- DPYD (dihydropyrimidine dehydrogenase)
- AOPEP (aminopeptidase O (putative))
- SMAD3 (SMAD family member 3)
- PLEC (plectin)
- RALY (RALY heterogeneous nuclear ribonucleoprotein)
- DDX60L (DExD/H-box 60 like)
- LAMA5 (laminin subunit alpha 5)
- GNB1 (G protein subunit beta 1)
- SULF2 (sulfatase 2)
- CDH11 (cadherin 11)
- PALLD (palladin, cytoskeletal associated protein)
- AMOTL1 (angiomotin like 1)
- RASAL2 (RAS protein activator like 2)
- INTS6 (integrator complex subunit 6)
- GRB10 (growth factor receptor bound protein 10)
- BLCAP (BLCAP apoptosis inducing factor)
- EGR1 (early growth response 1)
- MPRIP (myosin phosphatase Rho interacting protein)
- MECOM (MDS1 and EVI1 complex locus)
- VCL (vinculin)
- ACTN4 (actinin alpha 4)
- FLNA (filamin A)
- ZNFX1 (zinc finger NFX1-type containing 1)
- BCAR3 (BCAR3 adaptor protein, NSP family member)
- SCD (stearoyl-CoA desaturase)
- ABL2 (ABL proto-oncogene 2, non-receptor tyrosine kinase)
- HIVEP2 (HIVEP zinc finger 2)
- ARF1 (ARF GTPase 1)
- CLIC4 (CLIC family member 4)
- BRIP1 (BRCA1 interacting DNA helicase 1)
- TBC1D8 (TBC1 domain family member 8)
- MBNL1 (muscleblind like splicing regulator 1)
- CNTNAP3 (contactin associated protein family member 3)
- NEK7 (NIMA related kinase 7)
- ZC3HAV1 (zinc finger CCCH-type containing, antiviral 1)
- SLC35F3 (solute carrier family 35 member F3)
- PLXNA2 (plexin A2)
- ZSWIM6 (zinc finger SWIM-type containing 6)
- DGKH (diacylglycerol kinase eta)
- BMAL2 (basic helix-loop-helix ARNT like 2)
- SLC45A4 (solute carrier family 45 member 4)
- ST3GAL6 (ST3 beta-galactoside alpha-2,3-sialyltransferase 6)
- PDE4D (phosphodiesterase 4D)
- IFI44 (interferon induced protein 44)
- CORO2A (coronin 2A)
- RABGAP1L (RAB GTPase activating protein 1 like)
- WARS1 (tryptophanyl-tRNA synthetase 1)
- ITGBL1 (integrin subunit beta like 1)
- OSBPL3 (oxysterol binding protein like 3)
- TJP1 (tight junction protein 1)
- MACF1 (microtubule actin crosslinking factor 1)
- FN1 (fibronectin 1)
- ANKRD33B (ankyrin repeat domain 33B)
- EFNA5 (ephrin A5)
- PLSCR1 (phospholipid scramblase 1)
- NRCAM (neuronal cell adhesion molecule)
- NRIP1 (nuclear receptor interacting protein 1)
- RAB7A (RAB7A, member RAS oncogene family)
- SDCBP (syndecan binding protein)
- CD44 (CD44 molecule (IN blood group))
- DOCK4 (dedicator of cytokinesis 4)
- EGFR (epidermal growth factor receptor)
- HIVEP1 (HIVEP zinc finger 1)
- PICALM (phosphatidylinositol binding clathrin assembly protein)
- DOCK9 (dedicator of cytokinesis 9)
- NAV2 (neuron navigator 2)
- JMJD1C (jumonji domain containing 1C)
- SP100 (SP100 nuclear body protein)
- LDLR (low density lipoprotein receptor)
- IQCJ-SCHIP1 (IQCJ-SCHIP1 readthrough)
- NHS (NHS actin remodeling regulator)
- EXT1 (exostosin glycosyltransferase 1)
- ANKRD28 (ankyrin repeat domain 28)
- CFLAR (CASP8 and FADD like apoptosis regulator)
- SLC12A6 (solute carrier family 12 member 6)
- GRK5 (G protein-coupled receptor kinase 5)
- CTBP2 (C-terminal binding protein 2)
- WNT2B (Wnt family member 2B)
- RRAS2 (RAS related 2)
- FOXP1 (forkhead box P1)
- AGO2 (argonaute RISC catalytic component 2)
- PITPNB (phosphatidylinositol transfer protein beta)
- ADAM19 (ADAM metallopeptidase domain 19)
- EXOC4 (exocyst complex component 4)
- AFAP1L2 (actin filament associated protein 1 like 2)
- ACTN1 (actinin alpha 1)
- EFCAB13 (EF-hand calcium binding domain 13)
- EXOC6B (exocyst complex component 6B)
- RERE (arginine-glutamic acid dipeptide repeats)
- TAPBP (TAP binding protein)
